Set: CPC005 PC3 24H-bibu 1361 dihydrochloride-10.0
Species: Homo sapiens
Database: Enrichr library LINCS L1000 Chem Pert
Set type: genes differentially expressed after treatment with a drug or compound
Resource: https://clue.io/

Up-regulated or higher (40):
- ABL1 (ABL proto-oncogene 1, non-receptor tyrosine kinase)
- ANAPC5 (anaphase promoting complex subunit 5)
- ARHGAP28 (Rho GTPase activating protein 28)
- ASPH (aspartate beta-hydroxylase)
- BATF (basic leucine zipper ATF-like transcription factor)
- BET1 (Bet1 golgi vesicular membrane trafficking protein)
- CA12 (carbonic anhydrase 12)
- CACYBP (calcyclin binding protein)
- CBFA2T2 (CBFA2/RUNX1 partner transcriptional co-repressor 2)
- CDK2 (cyclin dependent kinase 2)
- CFAP45 (cilia and flagella associated protein 45)
- CHRDL1 (chordin like 1)
- CHRNG (cholinergic receptor nicotinic gamma subunit)
- CIZ1 (CDKN1A interacting zinc finger protein 1)
- CLCN7 (Cl-/H+ antiporter 7)
- CLEC4A (C-type lectin domain family 4 member A)
- CLPX (caseinolytic mitochondrial matrix peptidase chaperone subunit X)
- CLTA (clathrin light chain A)
- CMPK1 (cytidine/uridine monophosphate kinase 1)
- COL1A1 (collagen type I alpha 1 chain)
- CR2 (complement C3d receptor 2)
- CRISP1 (cysteine rich secretory protein 1)
- CTSE (cathepsin E)
- DLGAP1 (DLG associated protein 1)
- DLGAP4 (DLG associated protein 4)
- DNAJC9 (DnaJ heat shock protein family (Hsp40) member C9)
- DPM3 (dolichyl-phosphate mannosyltransferase subunit 3, regulatory)
- DSG2 (desmoglein 2)
- EP400 (E1A binding protein p400)
- GH1 (growth hormone 1)
- GHR (growth hormone receptor)
- GMNN (geminin DNA replication inhibitor)
- GNB5 (G protein subunit beta 5)
- GOLGB1 (golgin B1)
- NAXD (NAD(P)HX dehydratase)
- NOTCH1 (notch receptor 1)
- NRF1 (nuclear respiratory factor 1)
- PTK2B (protein tyrosine kinase 2 beta)
- SLC27A3 (solute carrier family 27 member 3)
- ZRSR2 (zinc finger CCCH-type, RNA binding motif and serine/arginine rich 2)

Down-regulated or lower (13):
DNAJC4, AKT1, ATF1, IMPG1, ID4, MYO1F, TAFAZZIN, NR4A2, ITM2B, ADAM28, PTMA, HNRNPH3, ANGPT2
